# CPC007 MCF7 24H-ncgc00183371-01-10.0

Organism: Homo sapiens
Source: Enrichr library LINCS L1000 Chem Pert
Set type: genes differentially expressed after treatment with a drug or compound
Resource: https://clue.io/

Up-regulated or higher (45):
AASS, ADAMTS8, ADCY2, ADH5, APC2, APOE, ARID5B, ATP8A1, B9D2, BAG4, CEP76, CNPPD1, CPD, CUL9, DPT, DTL, DTX2, EPS15, EYA2, FLJ42627, GADD45B, GRN, GTF2H3, HNRNPA3, HUNK,
HUS1, ID4, IFNW1, ITGA5, ITGA6, ITGB5, JUN, KNOP1, LMO4, MAP2K7, NOP14-AS1, NPHP4, PLCE1, PRDM5, PROS1, PTK2B, PTPN21, SMC1A, SNCA, SYNGR3

Down-regulated or lower (36):
- ACTG1 (actin gamma 1)
- ADAMTS2 (ADAM metallopeptidase with thrombospondin type 1 motif 2)
- ADCY1 (adenylate cyclase 1)
- AIMP2 (aminoacyl tRNA synthetase complex interacting multifunctional protein 2)
- AP3S2 (adaptor related protein complex 3 subunit sigma 2)
- ARAP2 (ArfGAP with RhoGAP domain, ankyrin repeat and PH domain 2)
- ASMT (acetylserotonin O-methyltransferase)
- BABAM2 (BRISC and BRCA1 A complex member 2)
- BAD (BCL2 associated agonist of cell death)
- BBS4 (Bardet-Biedl syndrome 4)
- CBLB (Cbl proto-oncogene B)
- CCT5 (chaperonin containing TCP1 subunit 5)
- CD7 (CD7 molecule)
- CD86 (CD86 molecule)
- CHD3 (chromodomain helicase DNA binding protein 3)
- CNIH1 (cornichon family member 1)
- CNTLN (centlein)
- DAXX (death domain associated protein)
- DEGS1 (delta 4-desaturase, sphingolipid 1)
- DICER1 (dicer 1, ribonuclease III)
- DNAH3 (dynein axonemal heavy chain 3)
- DSP (desmoplakin)
- ELK4 (ETS transcription factor ELK4)
- FERMT2 (FERM domain containing kindlin 2)
- GFI1B (growth factor independent 1B transcriptional repressor)
- HADHA (hydroxyacyl-CoA dehydrogenase trifunctional multienzyme complex subunit alpha)
- HCG4 (HLA complex group 4)
- HROB (homologous recombination factor with OB-fold)
- KIFBP (kinesin family binding protein)
- OXCT1 (3-oxoacid CoA-transferase 1)
- PHGDH (phosphoglycerate dehydrogenase)
- PNLIPRP1 (pancreatic lipase related protein 1)
- PTPRF (protein tyrosine phosphatase receptor type F)
- STAT5B (signal transducer and activator of transcription 5B)
- TIMM17B (translocase of inner mitochondrial membrane 17B)
- ZC2HC1C (zinc finger C2HC-type containing 1C)
